Firre experiment 252
Mus musculus, LncRNA2Target, expression changes after lncRNA knockdown or overexpression

Genes that go up (146):
Mif, Echs1, Capza2, Sdad1, Eci2, Pthlh, Snord37, Btbd3, Amdhd1, Stab1, Gmfb, Spring1, Pax8, Fads1, Spopl, Lrrc32, Rars1, Skic3, Rhot2, Gtf2h1, Atp5mc1, Ptch1, Uba5, Itpr1, Ddt,
Lap3, Sema7a, Bbln, Slc44a4, Atp5pb, Ptges2, Hhatl, Usp28, Acer3, Nt5dc3, Slc35f3, Rlim, Slc6a8, Ap1g1, Wnt7b, Sertad4, Ufsp2, Slc22a4, Mdm2, E230016K23Rik, Fbxw5, Senp5, Abl2, Tbx19, Tfcp2,
Ptcd3, Bdh1, Nudt6, Rbm34, Flt4, Rwdd4a, Vps54, Gtpbp4, Aqp6, Nkiras1, Fcer1g, Mm2pr, Psmd5, Scgb1c1, Pramel13, Eno2, Stx18, Clec2l, Fgf1, Prkx, Zdhhc3, Tnks, Uso1, Csf2rb, Nek7,
Slc25a1, Pappa, Pde9a, Fads2, Serpinc1, Rrp15, Abcc1, Lias, Ghitm, Gm5089, Abcc4, Sco2, Med12l, Rin1, Lrrc8b, St6galnac3, Aldoart1, Ppp3r1, Plaur, Cat, Aldh9a1, Pdhx, Wdr36, Shd, Sdha,
Slc25a29, Bpgm, Zbtb38, Slc30a1, Gphr, Fam107a, Fhip1a, Ets1, Mirlet7i, Ube2f, 2410018L13Rik, Sh2d1b1, Tmed7, Nudcd2, Tmem205, Gapdh, Iars1, Alas1, Slc6a5, 1700096J18Rik, Pmpcb, Suz12, Dhx37, Ptcd2, Mir697,
Tln1, Syt12, Ccr7, Csrnp1, Cebpg, Secisbp2, Ca12, Vamp4, Foxa3, Hgd, Edem1, Pgm2, Adck1, Os9, Ephb4, Nudcd1, St3gal1, Snph, Acad9, Jkamp, Psmd1

Genes that go down (151):
Klhl7, Syf2, Gm4952, Tas2r108, Bbs5, Tbc1d13, Gm10373, Prr14, Ly6g6d, Ehd2, Pou6f1, Dhx35, Samd5, Dll3, Zfp592, Pigm, Crk, Rgs10, Tnfsf18, Hexb, Ccdc138, Arhgap32, E2f7, 5730435O14Rik, Or10v5,
Nfkbia, Morn3, Zfp362, Rprd1b, Gtf2h3, Msh4, Sncg, Mrps6, Galnt7, Nkain3, Maz, Bcor, Fermt2, Gstm6, Atoh8, Rdx, Tnrc6a, A930012L18Rik, Rnps1, Evl, Ogfr, AI837181, Tpm4, Hmgn1, Arl2,
Rnf185, Il18bp, Glo1, Dpep2, Nrbp1, Pard3b, Snord69, Pcdhb18, 4833412C05Rik, Cfi, Spata21, Smarcd1, Zfp286, Camk1, Or9a7, Bmf, Pcif1, Plek2, Numb, Vamp8, Dao, Yap1, Mmp3, Pabir1, Nudt16,
E4f1, Unc50, Slc7a2, Blcap, Plscr3, Flii, Dpm2, Nxf1, Mnt, Pate4, Smoc2, Dnajb1, Ext2, Lgals7, Thap3, Snord19, Uqcrfs1, Ulk2, Mapkapk2, Ciao2a, Phc2, Jsrp1, Trnp1, Cops2, Mtf2,
Plxnb1, Arf2, Oas1a, Ascl3, Camk2b, Rab3d, Rsl1, Rcn2, Zdhhc16, Lonrf1, Gm13293, Nono, Sdcbp, Igfbp6, Sbk2, Lpar6, Gm17746, Tm4sf5, Bcl9l, Agt, Lancl2, Ryk, Vax2, Cdc14a, Tcerg1,
Met, Rad21, Gm6607, Snord72, Heg1, Asf1a, Zfp715, Snord66, Tsn, BC005624, Trim41, Pias1, Anapc11, Elmod2, H2-T24, Tef, Iffo1, Gm7854, Shprh, Rnf34, Rbms1, Plac8l1, Wbp11, Irag2, Eif2a,
Man2a1
